Organism: Homo sapiens
Source: Enrichr library L1000 Kinase and GPCR Perturbations
Set type: genes differentially expressed after knockdown, knockout, mutation or overexpression of the named gene
Resource: https://clue.io/

Up-regulated or higher (300):
ITGB4, RPS14P3, TMEM147, CATSPERG, SSR1, SH2B2, GKN1, PDCD1, RPL10, ZNF112, RBBP4, NELFA, EEA1, AZGP1, ADAM22, ZNF408, DDI2, SCAND2P, TUB, RBP4, KRT8P12, ACAD10, ACACA, NTRK3, ST8SIA3,
SLF2, CNOT2, C2CD3, SLITRK3, GPATCH1, EPS15L1, MRPL52, S100G, ZBTB33, GABRA2, VAMP4, PIK3R4, FOXJ3, CHRNA6, SLC25A36, PARD6B, MTG1, GALNT7, JADE1, FAM224A, LRTM1, ESRRA, MAPKAPK5-AS1, DOP1A, AVPR2,
SRRT, BPY2, ATR, ASAH1, POLRMT, CRHR2, MLLT10, CHERP, LOC647070, SMARCA4, FUT4, PDE4C, NDUFA5, TRIM48, ARRB1, PAX7, HNRNPU, ARHGEF6, SNRNP70, UGGT2, CHD8, MCM3AP, SYNJ2BP, ADIPOQ, BMP8A,
ZNF460, RXFP3, RFX1, CDC42BPB, ARID3A, RPL7, PVT1, TUBG1, KLHDC2, SENP6, ACTL7A, GAST, MIF, KIR3DX1, TTLL5, TWNK, ZNF696, KCNS1, RNF167, TPO, TRIM45, ACSL1, ZNF146, EHMT2, IFNA10,
HCG4B, AQP7, SMC5, AP5Z1, RBMS3, LOC100505870, RBMS2, TAF4B, PLAC1, SLC2A4, FAM20B, LIPE, MYCNOS, ACTMAP, LAS1L, NOTCH1, MED1, MAPK8, GNL2, WAPL, SLC17A9, MLL4, RPL10L, COLQ, HERC2P3,
DPY19L1, HEMK1, ZCCHC2, DLK2, SREK1, HOXD9, RPS9, STEAP4, CSF2RA, HDLBP, MZF1, PPCDC, PCDHA5, SH3BP5, PPY2P, CREBZF, TEX12, EMSY, B4GALNT1, TRIL, DPF1, ENOPH1, PNPLA2, ASTN2, DNAAF8,
CTCF, FNDC8, UFSP2, MCCC1, JPH2, PYGM, PPP4R4, STRN4, BRD8, SMIM7, ASRGL1, MOB3B, ENTREP2, ODR4, FN3K, IKZF2, PAFAH2, HSD3B2, PDCD6, NR2C1, HBE1, NSUN5P2, PODXL2, SUPT4H1, B3GALT1,
GBX1, ROGDI, WDR25, IRF3, KCND3, C2orf68, GPD1, FGF2, ALOX15, CTDNEP1, EIF3A, CEBPZ, GRIK1, HACL2, PAK1, MDFIC, R3HCC1L, MUS81, CBX2, ENY2, ZFYVE9, HOXB1, AARS1, MYLK, TLE6,
MLH3, NRP1, STX1A, WFS1, TNFSF13, LHCGR, PRRC2A, MATR3, CCDC57, SRM, FUBP1, RACK1, ZNF692, SORBS1, PKNOX2, PPWD1, ACBD3, CDKN2A-AS1, NYX, GLP2R, EDA, PIWIL2, PDHB, KCNJ5, ZNF287,
CEP97, ACLY, ROR2, CTAGE1, PGF, DBT, CHRNB3, CCIN, KCNK15, PRY, NALF2, TAF1A, ADI1, RPS27A, SCARB1, SOCS6, COG2, NALF1, NSUN5P1, WDR55, PREB, AHI1, HSPB1, PIAS4, FSTL3,
TCERG1, GRM7, LOC644450, IFT88, LONRF3, PCDHB17P, HNRNPDL, SLC25A16, MAPK10, SLC9A1, ENTR1, CA10, GHRHR, CXCR2, LBX1, ZNF767P, OR7C2, LINC02249, SPN, CHODL, GART, PPP1R3D, STARD8, TMUB2, MC5R,
PABPC3, KDM1A, ADGRB2, HCRTR1, RNF126, RECQL4, BZW2, SND1, PLXNB3, POP4, H4C7, ZNF174, TMEM143, SYT12, H2AC15, ADARB2, LOC157562, S1PR2, HP, AFAP1, PRPSAP1, SOWAHC, TRADD, PSMD9, ZNF148

Down-regulated or lower (300):
ACKR2, ACTR2, ADAMTS7, ADAMTSL2, AGAP1, ALOX12B, ALPK3, ALX3, AMACR, AMBP, ANGPTL2, ANKLE2, ANKRD12, ANKRD28, AP3B2, API5, AREL1, ARHGEF4, ARHGEF5, ARPP19, ASMTL-AS1, ATF3, ATOH1, ATP6V0A1, ATP6V0B,
ATP6V1D, ATXN7L1, AVPR1A, BCAN, BCL9, BET1L, BLOC1S1, BLVRA, BORCS6, BTBD1, BTBD2, BTN2A3P, C1QL1, C8orf44, CABP2, CACNG5, CACYBP, CALML4, CAMKV, CAMTA1, CCAR2, CCKBR, CDC20, CEACAM21, CEMP1,
CFLAR, CIITA, CLDN11, CLDN18, CLN8, COX10, COX11, CPN1, CPT2, CRLF1, CSF1, CSPG4, CTLA4, CTSZ, CYBRD1, DCAF11, DCUN1D1, DDX43, DEAF1, DENND2D, DGCR11, DGKQ, DHRS1, DLGAP2, DNAH2,
DNMT3A, DRP2, DSG1, DSTYK, DUSP10, E2F4, EMC3, EN2, EPHB1, EPOR, ERC1, ERO1A, ERP44, EVPL, F12, F2, FAABTP, FKBPL, FOXD2, FRMD8, GABRA6, GALR1, GCGR, GDAP1L1, GGA2,
GJB1, GLG1, GOLGA8G, GP9, GRIP1, GRK2, GRM4, GSN-AS1, GTF2H1, GTF3C5, GUCY2D, HDC, HIRIP3, HMGA2, HOXA7, HOXB9, HOXC13, HOXD12, HSPH1, HTR1F, ICAM1, IFNA16, IFNA21, IFNA4, ILK,
INPP1, IQSEC2, ITGB5, JAK3, KAT6A, KAT8, KCNB2, KCNK3, KCNK7, KEAP1, KIR2DL3, KIR3DL1, KLRG1, KRIT1, KRT3, KSR1, LIMD1, LINC00652, LMO1, LOXL2, LPA, LRRC15, MAP3K6, MAP3K8, MAPRE2,
MAPT, MAST2, MCF2L-AS1, MDH1, MEN1, MGA, MGAT2, MMP28, MOB4, MON1B, MOSPD2, MRPS14, MTHFR, MUC8, MVD, MVK, MYOZ3, NAGLU, NAT2, NEK1, NEUROG2, NFATC1, NFKBIA, NHERF4, NOS3,
NPAS2, NPHP4, NSA2, NSUN7, NTSR1, NUP153, OGG1, OPRL1, OPRM1, OR5I1, P2RY10, PACC1, PATZ1, PCDH17, PKLR, PLA2G3, PLPPR2, POU2F2, POU3F3, PPARD, PPID, PPP2R5C, PPP2R5D, PRAMEF12, PRKRA,
PRMT2IP, PROC, PSEN1, PSG11, PSMD13, PTGS2, PTPN1, PTPRG, PWP1, RAB5A, RAD54L2, RAX, RBMXL2, RBPJL, RC3H2, REL, RGSL1, RNF11, RNF208, RNF34, RNH1, RPL8, RPS6KA4, RRAGB, RRP8,
RSU1, RUNX3, S100A3, SEC23B, SEC62, SEL1L3, SEPTIN8, SGF29, SGK2, SH3GL1, SH3TC2, SLC13A4, SLC18A1, SLC1A2, SLC1A3, SLC24A2, SLC26A3, SLC26A6, SLC4A5, SLC7A11, SLC9A3, SLC9D1, SMPD1, SMPX, SMR3A,
SMYD5, SNAP29, SOX2, SPTB, SPTLC1, SRR, SRSF6, ST8SIA2, STX2, SYNJ2, TAF5L, TARDBP, TARS2, TBC1D13, TBCA, TEC, TEDAR, TEX261, TFDP3, TFR2, TGM5, THNSL1, THRA, TIMM50, TIMM9,
TLK1, TLK2, TMEM50A, TMEM94, TNS4, TOR1A, TRDMT1, TTC22, TTC38, TTC4, TTPAL, TUBA4B, UBE3B, UBXN4, UBXN7, UNC45A, UNC93A, WDR4, WRAP53, ZBTB32, ZBTB6, ZBTB7A, ZC3H15, ZKSCAN1, ZNF235

Set: OR52B2 knockdown 96h MCF7
